Organism: Homo sapiens
Source: Enrichr library MCF7 Perturbations from GEO
Set type: genes differentially expressed in MCF7 cells after a perturbation
Resource: http://www.ncbi.nlm.nih.gov/geo/

Up-regulated or higher (307):
GALNT18, SLC16A9, HS3ST3A1, UGCG, TPBG, AMD1, CMSS1, DKC1, AGR3, MICB, NOLC1, PCOLCE2, CA2, GALNT4, RPS7, TMEM120B, CCN5, TARS1, SRM, GPATCH4, LYAR, NRIP1, NUCLEOLIN, KLF4, GARS1,
ZNF185, MXD1, SLC39A6, YDJC, SLC25A37, PHLDA1, HEY2, AKAP1, OLFML3, ABCE1, VXN, GPRIN1, PODXL2, PUS1, GLA, DHCR7, FGFBP2, PRSS23, CXXC5, NAA15, RHOD, SOX3, FLNB, NDUFAF4, DEPTOR,
PTMA, GREB1, NOC3L, SLC25A24, C12orf60, PIM1, SLC22A5, STC2, BYSL, NDUFAF2, BRIX1, KRT13, IL17RB, TFF1, SLC7A1, CD44, CEBPZ, FAM25A, MTHFD1L, COLGALT1, CDH26, RBP7, MYBL1, SYTL5, DHX33,
PTGES, MGP, KCNK6, PNO1, OPN3, LRIG1, MARS1, NT5C2, NOP56, LY6H, UTP25, PLAC1, NUP35, BMP6, DPYSL4, CCND1, MCM3, STC1, HOMER1, TP53, VWF, MRPL12, SFXN2, GPR68, SEMA3B,
SLC22A4, AP1B1, DTL, UCK2, NHERF1, MRTO4, TRIM47, LRP5L, OLFM1, SNRPD1, DDX10, PA2G4, KCNF1, DNPEP, ZNF462, CALCR, SLC24A3, IRX2, TEX30, RCL1, SLC47A1, CA12, CELSR2, GLDC, NMI,
SEMA3C, F12, TUBA3D, PAK1IP1, PCP4, MCM5, HIF1A, ARL3, ADCY1, FKBP4, VGF, TPD52L1, RPP40, TUBB2B, CHPF, CADM1, CTSD, SGK1, NT5C3A, SLC35F2, SYNDIG1, SLC1A5, WDR46, HSPB8, RTL6,
SEH1L, RUBCNL, ARHGAP36, PLCD3, RAMP3, SYTL4, GINS3, CCDC88C, FOXC1, ISG20, GEMIN5, DNAJC12, CCDC86, PUM3, ASB13, IRS2, RLN2, LINC01291, SFN, RERG, RRP1B, NOP58, RET, TMT1B, ITPK1,
MYEOV, KRT15, IL27RA, ELP2, UNC5A, CYP26B1, IPO4, ARRDC4, SEC14L2, EEIG1, TIPARP, XBP1, CARD10, TWNK, SLC3A2, MAP6D1, EPOP, SIAH2, SNORA24, DOK7, NADSYN1, MIR503HG, SARS1, NOP16, RPP25,
FJX1, MAMLD1, MCM6, IFRD2, MTFP1, PAPSS2, SNHG17, GMNN, CNKSR3, LRFN4, SRSF7, SNHG15, JAK1, CABCOCO1, SLBP, SLC7A5, CITED1, TMEM164, IGFBP4, PGR, ARPC5L, UBIAD1, TLCD3A, PDSS1, PSMG1,
EIF3J, MYB, WDR12, NIP7, SYBU, PUS7, DDX21, SERPINA3, AMZ1, GADD45B, SNORD4A, VRK1, RAI14, TMEM64, LOXL4, RBM24, ANKRD33, HIGD1A, DSCC1, FAM216A, CCM2L, VPS9D1-AS1, PLD6, CTPS1, PPAT,
MCM10, PLOD2, RAPGEFL1, RRS1, PPRC1, PDZK1, RRP15, LRP8, PKIB, CXCL12, RRP12, RAB31, NEIL2, SLC25A15, POC1B, SLC25A19, MYC, TGM2, MREG, AEN, CISH, PYCR3, CITED4, PNP, TH,
NEMP1, MAK16, LONRF2, ACOX2, SGK3, PEX11A, RPF2, NMRK1, TMEM26, JAK2, LYSMD2, ADCY9, SLC29A1, PDCD2L, ZNRF3, PGLYRP2, PMAIP1, DDIAS, SCARB1, GAL, BOP1, HCK, POLE2, OSMR, TSPAN15,
MOCOS, MRPS23, NETO2, RAB30, NAB2, NOL6, ADCY3

Down-regulated or lower (293):
TMEM139, CAPN5, ALDH3B2, FBXO15, DNASE1, VGLL1, TENT5B, VTCN1, SGCG, CDC50A, ABTB1, TLE1, RND1, PREX1, ARPIN, C14orf93, CAPN1, TBC1D2, CTSL, PGM5, AMOT, RAP1GAP, ARNT2, RNF144B, GLDN,
CCNG2, ANKRD35, SLC9A1, PRRG2, HOXC13, APOBEC3B, TNS3, ACAA2, NDRG1, MAOA, SOX13, SNAI2, SUOX, SPSB3, PGAP3, PIAS3, SLC15A3, SLC20A2, KLHL24, PBX1, ARID5B, KLHDC2, ATP1A1-AS1, LOC728323, SUMF1,
GRAMD1A, BTG2, FNBP1, PRKCH, SH3BGRL2, DENND11, IRF9, SC5D, PLIN2, TP53INP1, CYSRT1, SPRY1, CLN3, SLC31A2, MXD4, CDKN2B, COBLL1, SHISA2, PMEL, ZNF433, DDIT4, IDH1, MYLIP, CGN, EPB41L4A-AS2,
NYNRIN, MESP1, PPFIBP2, DOCK8-AS1, BIK, VPS37D, TFPI, CRACR2B, CAPN13, USP30, SLC44A2, CAB39, CBX6, CREB3L2, EPHA1, MPZL2, NUAK1, TMEM79, CHRD, DHRS3, RIPOR1, ID2, S1PR3, EPHA4, TMEM106C,
C9orf152, SNORD3A, CFAP410, CREB3L4, LINC02875, PHACTR2, H2AC6, AKR1C3, CREBRF, GPX2, CTNND2, ASAP3, KCNJ8, PLK2, UPK1A, STK38, ARHGEF16, ELF5, PACSIN1, EFHD1, STAT2, IRF2BPL, BCAS1, AMTN, PROM2,
LMCD1, SH2D4A, MEGF6, PRPS1, TSPAN9, NPAS1, TGFB2, PINK1, SUN2, SELENBP1, CRACDL, CAMK2G, CAVIN1, CCDC28A, BAMBI, SPIRE2, HCAR1, SGSM2, RCAN1, IGSF9, SERPINB1, SNORD3C, ACAD11, RIT1, NUDT7,
PIK3C2B, RNVU1-7, YPEL3, VIPR1, QPRT, MCCC1, CAPN9, TINF2, SALL4, BCAR3, PLEKHF1, ABCA1, LYPD6B, CRISPLD2, TLE2, PIK3IP1, EFNB2, VGLL4, KIAA0513, SLC29A3, ERMP1, DOCK11, PNPLA7, CYP1A1, LINC00930,
CRADD, SALL2, ALDH1A3, H2AC25, PRRT3, TRAFD1, FZD2, TGFBI, LIMA1, PPL, RBBP8NL, EPB41L5, RGL1, CD55, TMEM42, BTG1, KYNU, INAVA, KHNYN, HBP1, GALNT12, MXD3, NHSL3, SYNJ2BP, CYP1A2,
GYG2, DMRTA1, NRP1, TM4SF1, GARRE1, ZDHHC7, HILPDA, FBN2, FRMD4A, RNA18S5, SSPOP, SLC2A6, EFEMP1, CCN2, ATP2B1-AS1, BICRA, NPEPL1, TGFB3, ZFYVE26, FAM174B, DRAM1, PSCA, SPACA6, TMPRSS2, GLMP,
ACSS1, FOXO4, LXN, RMND5B, RAB26, OXTR, CDH3, SOCS2, ANKMY2, PIR, CDK6, RAB9A, PSMG3-AS1, ERP27, GRAMD2B, MARF1, PHLDB1, IQCN, BAK1, ID3, HPS3, ABHD4, LMBRD1, TMTC2, GRHL3,
RASD1, EPAS1, MYO6, CA5B, EPN3, IFTAP, UGT1A6, PCED1B, ELF3, ASB9, ALDH3A1, HELZ2, DAB2, MEF2D, CAB39L, TUFT1, ST3GAL4, GSTM3, AQP11, SH3BP4, FGD3, BMP7, LYPD3, IGFBP3, CMYA5,
CFAP206, PRR15L, PPP1R3C, RPRM, ANXA3, ANKRD50, PRSS8, EFNA1, VPS9D1, LIMCH1, ABCC5, OAZ2, RHBDF1, RND3, BPIFA4P, B3GALT4, ZNF467, BMF

Set: E2 6hr GSE74663 mcf7:472
Study: GSE74663
